CPC006 HCC515 6H-methylene blue-10.0
Homo sapiens, Enrichr library LINCS L1000 Chem Pert

Set type: genes differentially expressed after treatment with a drug or compound
Resource: https://clue.io/

Up-regulated or higher (25):
CCR9, SYTL2, ARHGAP22, DLGAP4, BRCA2, CPNE6, DPF2, OLFML2B, KCNK7, RPL18, ASGR2, MTERF3, EHMT1, NPHP4, ATP6V1D, APOC4, PLXNA1, ASRGL1, DHRS2, NRG1, ARPC2, CCL5, MAIP1, AHR, PLXDC1

Down-regulated or lower (48):
- ACVR2A (activin A receptor type 2A)
- ADCY9 (adenylate cyclase 9)
- APOL3 (apolipoprotein L3)
- APOL5 (apolipoprotein L5)
- ATG3 (autophagy related 3)
- ATP5PO (ATP synthase peripheral stalk subunit OSCP)
- BBLN (bublin coiled coil protein)
- C11orf58 (chromosome 11 open reading frame 58)
- CACNA1I (calcium voltage-gated channel subunit alpha1 I)
- CACNA2D1 (calcium voltage-gated channel auxiliary subunit alpha2delta 1)
- CALD1 (caldesmon 1)
- CASK (calcium/calmodulin dependent serine protein kinase)
- CCND2 (cyclin D2)
- CDYL (chromodomain Y like)
- CHD3 (chromodomain helicase DNA binding protein 3)
- CLIC1 (CLIC family member 1)
- COL4A3 (collagen type IV alpha 3 chain)
- CPS1 (carbamoyl-phosphate synthase 1)
- CPS1-IT1 (CPS1 intronic transcript 1)
- CSGALNACT2 (chondroitin sulfate N-acetylgalactosaminyltransferase 2)
- CSN2 (casein beta)
- CTNNA2 (catenin alpha 2)
- CUL5 (cullin 5)
- DLG3 (discs large MAGUK scaffold protein 3)
- DOCK6 (dedicator of cytokinesis 6)
- EGFR (epidermal growth factor receptor)
- EPCIP (exosomal polycystin 1 interacting protein)
- EPS8L1 (EPS8 signaling adaptor L1)
- EPS8L2 (EPS8 signaling adaptor L2)
- FKBP14 (FKBP prolyl isomerase 14)
- FUT3 (fucosyltransferase 3 (Lewis blood group))
- HCK (HCK proto-oncogene, Src family tyrosine kinase)
- ICA1 (islet cell autoantigen 1)
- ICAM1 (intercellular adhesion molecule 1)
- ICMT (isoprenylcysteine carboxyl methyltransferase)
- IGHM (immunoglobulin heavy constant mu)
- MKNK1 (MAPK interacting serine/threonine kinase 1)
- OR10J1 (olfactory receptor family 10 subfamily J member 1)
- PAGR1 (PAXIP1 associated glutamate rich protein 1)
- PDE4DIP (phosphodiesterase 4D interacting protein)
- PFDN6 (prefoldin subunit 6)
- PLPP1 (phospholipid phosphatase 1)
- RALBP1 (ralA binding protein 1)
- RTF2 (replication termination factor 2)
- STAT5B (signal transducer and activator of transcription 5B)
- STUM (stum, mechanosensory transduction mediator homolog)
- TP53BP1 (tumor protein p53 binding protein 1)
- UBE3B (ubiquitin protein ligase E3B)
